Set: LJP007 A375 24H-HG-14-10-04-10
Species: Homo sapiens
Database: Enrichr library LINCS L1000 Chem Pert
Set type: genes differentially expressed after treatment with a drug or compound
Resource: https://clue.io/

Up-regulated or higher (167):
MSMO1 DNAJB2 MXI1 NPC2 TSPAN8 FXYD3 SSPN ERBB3 NPIPB3 SULT1A2 C3 C14orf132 SYBU MINDY1 SELENOP GUSBP3 S100P AKAP12 COBL NUPR1 IGBP1 FGG CEACAM6 GLUL AGTPBP1
ITPRID2 MVP ORAI3 PRAF2 SORD FOXO4 LPIN1 SLC25A1 STON1 IRS2 HMGCR PIGP LGR5 H2BC12L TPP1 AMDHD2 ETS2 WIPI1 CAPN3 SVIL PKP2 RNF128 HMGCS1 OLFM4 ASCL1
ALDH3B1 H2AC25 USP34 KLF5 SCD RNASET2 HLA-E IDS MAOA CFB CAMSAP2 MSLN SREBF2 SLC24A3 DHCR24 IDI1 FDFT1 LSS AHNAK WDR13 THBS2 H2AC6 JAG1 GBP2 MAGED1
GAS1 WDR45 YPEL5 LDLR JUND CUTA CCDC92 LETMD1 MEIS1 SFXN3 TMEM45A NEAT1 ADD3 TM7SF2 CCNG2 HIGD2A MAN1A1 PHIP MAPT ATP5MC2 R3HDM2 COL21A1 AHNAK2 PBXIP1 BHLHE41
SNHG32 NSG1 ARAP2 RHOV GSTA4 CCND2 MXRA5 CYP51A1 KRT19 VAT1 OPHN1 CDK19 LGALS4 IFI16 FDPS PFDN5 SLC25A16 H2BC12 IFITM1 BEX1 MYH10 HSPA2 ASS1 PEG10 BEX4
SQSTM1 GOLGA8B CTDSP2 FCGBP BZW2 SQLE FADS1 WDTC1 ST6GALNAC2 DHCR7 TSPAN31 NSDHL RETREG1 CDC16 SLC2A3 INSIG1 SLC35E2B CD55 COLEC12 SERINC3 NIPSNAP1 FAM8A1 NEU1 GOLGA8A LONP2
NHERF1 ALDOA GAB2 COL1A1 IDH1 DNPH1 PLSCR3 H2BC5 ZNF277 C1RL MS4A4A PIR SLC67A1 ERG28 UPF3A SULT1A1 F13A1

Down-regulated or lower (117):
AKR1C1 AKR1C2 AKR1C3 AMIGO2 AUTS2 AZGP1 BIRC5 BUB1 BZW1 C6orf62 CA12 CA2 CCNA2 CCND1 CCNF CD24 CDC20 CDC25A CDC6 CDK1 CENPU CEP55 CKS1B CSE1L CST7
DNASE1L3 DTL DUSP2 ECT2 EIF1AX ELAVL1 ENPP2 EREG EZH2 FABP5 FEN1 FGF2 FGFR1 FSCN1 GCLM GGH GINS1 GINS2 GINS3 GZMB H4C3 HPRT1 HSPA14 HSPA8 HSPH1
IFRD2 IGHM KIF18B KIF20A KPNA2 LMNB2 LTF MAD2L1 MCM10 MCM4 MCUR1 MELK MLLT11 MT1M MYBL1 MYBPC1 MYCBP NCAPD3 NUP88 PARP2 PAX5 PBK PCLAF PCNA PGAM1
PLK1 PNP POLE2 PTGDS RAD51C RANBP1 RFC3 RPA3 RRM2 SEMA3C SEPHS1 SLC29A1 SLC39A8 SLCO4A1 SNRPB SNX7 SPIB SRGN SRM STK17A STMN1 SUV39H1 SYNCRIP TACC1 TBL1XR1
TCL1A TGFBR2 TIPIN TMPO TMX1 TOP2A TRIP13 TUBG1 TUSC3 TWF1 TYMS UBE2C USP1 VBP1 VDAC1 WDR7 ZWINT
